Organism: Homo sapiens
Source: DSigDB
Evidence: expression signature from Connectivity Map microarrays

Down in HL60 cells (896):
AASDHPPT, ABCC1, ABCC10, ABCC5, ABCD3, ABCE1, ABR, ACACA, ACAP2, ACO1, ACTL6A, ACYP1, ADCY7, ADCY9, ADGRA3, ADH5, ADM, ADRB2, ADSS2, AFG3L2, AGGF1, AGL, AGMAT, AGPAT5, AHNAK,
AHSA1, AIFM1, AIMP2, AK2, AK4, AKAP1, AKAP11, AKAP9, AKT3, ALAD, ALDH18A1, ALDH5A1, ALMS1, AMD1, AMIGO2, ANAPC5, ANGEL2, ANKRD27, ANKRD36B, ANKRD46, ANP32A, AP3M2, APAF1, API5, APPL1,
ARHGAP11A, ARHGAP19, ARHGAP45, ARIH1, ARIH2, ASCC3, ASPH, ASPM, ASXL1, ATG5, ATP2A2, ATP2B4, ATR, B3GAT3, BAG5, BAX, BAZ1A, BCAT2, BCL11A, BCL2, BCL2L2-PABPN1, BCOR, BCS1L, BDH1, BICD2,
BLCAP, BLTP2, BNIP3, BPTF, BRCA1, BRCA2, BRCC3, BRD3, BTN3A2, BUB1, BUB1B, BUB3, C11orf21, C17orf75, C1orf216, C2CD5, C6orf120, C9orf40, CA2, CACNA2D3, CAD, CALHM2, CALM1, CALM2, CALM3,
CAMK2G, CAMKK2, CAND1, CASD1, CASP6, CBFA2T3, CBR1, CBX6, CCDC22, CCDC47, CCDC85B, CCNA2, CCNB1, CCNE1, CCP110, CCR2, CCT6A, CCZ1, CCZ1B, CD1D, CD300A, CD33, CDC16, CDC20, CDC23,
CDC25B, CDC42EP3, CDC7, CDCA3, CDKN2C, CDT1, CEBPA, CEBPE, CENPA, CENPE, CENPF, CENPI, CEP104, CEP55, CEP68, CETN3, CFAP298, CHEK2, CHST12, CLASP2, CLTCL1, COA4, COG5, COG8, COLGALT2,
COQ8A, COX20, CPOX, CPT1A, CRYBG1, CRYBG3, CRYZ, CSE1L, CSTF3, CTBP1, CTPS1, CTR9, CTSC, CUL4A, CYB5A, CYBC1, CYP2R1, CZIB, DAG1, DARS2, DCAF16, DCUN1D4, DDHD2, DDX18, DDX19A,
DEGS1, DENND10, DENND10P1, DENND3, DFFB, DGKZ, DGLUCY, DHCR24, DICER1, DIDO1, DIMT1, DKC1, DLAT, DLGAP5, DLX2, DMAC2L, DNAAF2, DNAAF5, DNAJA3, DNAJC11, DNAJC17, DPH3P1, DPYSL2, DSCC1, DUSP3,
DUSP7, DYRK2, ECPAS, ECT2, EDRF1, EHBP1, EHMT2, EIF1AX, EIF3A, EIF3B, EIF4ENIF1, EIF4G3, EIF5B, ELAC2, ELK3, ELMO1, ELOVL1, ELOVL6, ELP1, EMC2, ENDOD1, ENDOG, ENTR1, EP400, EPS15,
ERAP2, ERI2, ERLIN1, ERLIN2, EXOSC2, EXOSC4, EXTL2, FAM117A, FAM20B, FAM216A, FAM8A1, FANCE, FANCF, FANCL, FAR2, FARSA, FASN, FAT1, FBN2, FBXL14, FBXO16, FBXW2, FKBP4, FKTN, FLAD1,
FLT3, FOXN3, FPGT, FRY, FSCN1, FUBP1, FUT4, FXN, FZD5, GALNT11, GALNT2, GALNT7, GART, GATA2, GATD3, GCA, GCLC, GCN1, GEMIN2, GEMIN4, GFI1, GGA2, GIMAP6, GINS2, GLOD4,
GLRX, GLS, GLT8D1, GLYR1, GMCL1, GNB5, GNE, GNG10, GNL3, GNPTAB, GOLGA1, GOLGA3, GOLGB1, GOLM1, GPD1L, GPSM2, GRAMD4, GRPEL1, GRSF1, GSE1, GTF2I, GTF2IP1, GTF3C2, HACD2, HACD3,
HAL, HAUS3, HCK, HDAC4, HDHD5, HEATR3, HERC2, HERC2P2, HERC2P9, HGF, HIBCH, HILPDA, HK2, HLTF, HMBS, HMMR, HMOX2, HNRNPA1, HNRNPDL, HPF1, HPS4, HSPA1A, HSPA1B, HSPA4L, HSPA8,
HSPE1, HSPH1, HTRA2, IARS2, ICE2, ICMT, IFRD2, IFT38, IGF1R, IGF2BP3, IKZF1, IMPA2, IMPACT, IMPDH1, INAVA, INPP5D, INSIG2, INTS5, INTS7, INTS9, IPO5, IPO7, IQGAP2, IRAK3, IRF8,
ISCA1, ITGA4, ITSN2, IVNS1ABP, JPT2, KANK2, KAT2B, KBTBD11, KCTD12, KDELR2, KDM1A, KDM3A, KDM4B, KHSRP, KIAA0485, KIAA0930, KIDINS220, KIF11, KIF14, KIF15, KIF20A, KIFAP3, KIFBP, KLHDC2, KLHL20,
KNOP1, KPNA3, KPNB1, KRIT1, LAIR1, LANCL1, LARP1, LARP4, LARP4B, LAS1L, LAT2, LDAH, LDLRAP1, LIAS, LIMK2, LINC00342, LIPT1, LMNB1, LMNB2, LOC100093631, LOC100505991, LOC100507577, LOC101060521, LOC155060, LOC202181,
LOC81691, LONP2, LPCAT4, LRP3, LRP8, LRPPRC, LRRC47, LSM2, LUC7L3, LYL1, LYSET, LYST, MAD2L1, MAN1C1, MAN2A2, MAP3K7, MAP4K4, MAP4K5, MAP7D3, MAPK14, MAPKAPK5, MARCHF6, MAT2A, MAVS, MCAT,
MCFD2, MCM10, MCM2, MCM3, MCM4, MCM6, MED14, MEIS2, MEN1, METAP1, METAP2, METTL13, METTL3, METTL8, MGAT2, MIA3, MICB, MIR664B, MKI67, MLEC, MNDA, MOGS, MPHOSPH8, MPHOSPH9, MPST,
MRPL17, MRPL34, MRPS12, MRPS17, MRPS30, MRS2, MS4A6A, MSH2, MSH5, MSH5-SAPCD1, MSH6, MSRB1, MTFR1, MTM1, MTMR4, MTR, MTRF1, MYB, MYC, MYO10, N4BP2L1, N4BP2L2, NAA35, NAA40, NACC2,
NADK, NAE1, NAGA, NASP, NCAPD2, NCAPD3, NCAPH, NCBP1, NCKIPSD, NDFIP1, NEFH, NEIL3, NEK2, NEK4, NELFB, NF1, NFATC2IP, NFE2, NFX1, NGLY1, NHLRC2, NKTR, NLE1, NLRP3, NME3,
NMT1, NOC3L, NOL6, NOLC1, NOP14, NOP16, NOTCH1, NPEPPS, NPLOC4, NR2F2, NREP, NSMCE4A, NSUN5P1, NSUN5P2, NT5C1B-RDH14, NUCLEOLIN, NUDCD3, NUDT6, NUP107, NUP160, NUP210, NUP42, NUP85, OIP5, OPA1,
ORAI2, ORC5, OSBPL1A, OSBPL3, OSTM1, OTULINL, OXLD1, P2RX1, P2RY2, PA2G4, PAAF1, PABPN1, PAFAH1B1, PAGR1, PAK1IP1, PAK2, PALB2, PALM2AKAP2, PALS2, PAPOLG, PARP1, PARP4, PARPBP, PASK, PATZ1,
PBX3, PCF11, PCMT1, PCMTD2, PCYOX1L, PDCD2, PDCD6, PDF, PDS5A, PEX1, PEX11B, PEX3, PFAS, PFDN6, PFKM, PFKP, PGRMC1, PGRMC2, PHF20, PICALM, PIGC, PIGF, PIK3CD, PIP4K2B, PISD,
PKP4, PLA2G4A, PLCG2, PLCL2, PLCXD1, PLEKHJ1, PLXNA1, PMPCA, PMS1, PNMA1, POGK, POLE2, POLG2, POLR1E, POLR1G, POLR2D, POLR2H, POLR3B, POLR3E, POLRMT, PON2, POP1, POP5, PPAT, PPIEL,
PPIL2, PPIP5K2, PPP1R3D, PPRC1, PREP, PREPL, PRKCD, PRKD3, PRKX, PRKY, PRMT3, PRPS2, PRRC2B, PSMD12, PSME4, PSRC1, PTCH1, PTPN18, PTPRA, PTPRCAP, PUM3, PUS1, PUS7, PWP1, QRSL1,
RAB11A, RAB5B, RABGAP1L, RAD17, RAD50, RAD54B, RAN, RANBP2, RAP2A, RASGRP2, RBBP7, RBFA, RBL1, RBL2, RBM12, RBM28, RBM4B, RBMS1, RCBTB1, RCL1, RCN2, RDH14, RECQL, REEP5, REPIN1,
RETREG2, RGS19, RHOF, RHOT1, RIOX1, RIOX2, RITA1, RLIG1, RMND1, RNASE2, RNASE6, RNF144A, RNF216, RNF44, RO60, ROCK2, RPA1, RPAP3, RPP40, RPS6KA1, RRAGD, RRP1B, RRP9, RRS1, RSAD1,
RSRP1, RTF1, RUVBL1, RYK, S100PBP, SAC3D1, SAMM50, SAPCD1, SCAMP1, SCARB1, SCLY, SDF2L1, SEC23A, SEC24A, SEH1L, SELPLG, SEMA4A, SEMA4D, SEPHS1, SEPTIN6, SERBP1, SF3A3, SHLD2, SIGMAR1, SKIC8,
SKP2, SLA, SLC11A2, SLC16A1, SLC19A1, SLC19A2, SLC1A4, SLC25A12, SLC25A20, SLC25A32, SLC27A2, SLC29A1, SLC29A2, SLC2A5, SLC30A5, SLC35A1, SLC35A5, SLC35F6, SLC37A4, SLC39A6, SLC43A1, SLC43A3, SLC4A7, SLC5A3, SLC7A6,
SLF2, SLK, SMAD1, SMARCA2, SMARCA4, SMARCC2, SMARCD2, SMC2, SMC3, SMCHD1, SNHG3, SNORA56, SNORA73A, SNORD14C, SNORD14D, SNORD19B, SNX10, SNX2, SNX4, SPAST, SPTBN1, SPTSSA, SQLE, SRPK1, SRPK2,
SRSF11, SS18, SS18L1, SSX2IP, ST13, STAG1, STOM, STX7, SUB1, SUN1, SUPT16H, SWAP70, SYK, SYNCRIP, SYNE3, SYPL1, TARBP1, TASOR, TBC1D2B, TBL1XR1, TCF20, TCF3, TCFL5, TCOF1, TDRD7,
TERF1, TEX2, TFB1M, TFB2M, TGFBRAP1, THAP11, THEMIS2, THOP1, TIA1, TIMM23, TIMM23B, TJP2, TM2D3, TMA16, TMEM106B, TMEM131L, TMEM186, TMEM223, TMEM50B, TMEM97, TMT1A, TNKS, TNPO1, TNS1, TNS3,
TOM1L1, TOP2A, TOR3A, TPD52, TPP2, TPST2, TRAM2, TRAPPC3, TREX1, TRHDE, TRIM14, TRIM27, TRIM52, TRIP13, TRMT11, TRMT13, TRMT2B, TRMT61B, TROAP, TSEN2, TSFM, TSLIG3A, TSPAN14, TSPAN3, TST,
TTC13, TTC27, TTC3, TTC3P1, TTI1, TTLL12, TUBG1, TWNK, TXLNA, U2SURP, UAP1, UBAC1, UBE2G1, UBE2G2, UBE2I, UBE2L3, UBE3C, UBE4B, UBR2, UFL1, UNG, URB2, URI1, USP13, USP24,
USP32P2, USP34, USP7, USP9X, UTP18, UTP25, VAV1, VAV3, VPS13A, VPS13B, VPS13D, VRK1, WAPL, WDCP, WDHD1, WDR3, WDR43, WDR59, WDR70, WDR77, WIPF1, WSB1, WT1, XPC, XPO1,
XRCC5, XYLT1, ZBED4, ZBTB24, ZC3H14, ZDHHC3, ZFP36L2, ZMYM4, ZMYND8, ZNF124, ZNF22, ZNF248, ZNF277, ZNF302, ZNF395, ZNF443, ZNF512B, ZNF587B, ZNF652, ZNF692, ZWILCH

Up in HL60 cells (428):
CXADR, FLRT2, ATF7IP, H3C12, GPR65, HIVEP1, KRT10, ARAP2, ARPIN-AP3S2, GPR183, DDAH2, BET1, RGCC, AREG, RBKS, GPR37L1, AMY1A, ATP2C1, SH2D2A, OGA, MIR22, CEBPG, HRH1, SEC62, ZC3H12A,
AMY2A, SZRD1, GOSR1, ZFX, INHBE, AMY1C, AVL9, IKZF5, TNFAIP6, CYP1B1, SAMSN1, CCL20, GON4L, IL1RN, H3C11, SIK3, DNAH17, PMAIP1, CREM, GNA13, SAT1, NR2C2, RGS2, NFIL3, MEX3C,
CASP9, H2AC7, RIGI, TIMP1, AMY1B, ARID5B, NFE2L2, AVPI1, NFKB1, FBXW11, SLC12A6, CNTNAP1, SGK1, PGAP1, PDE4B, TMX4, STK38L, ZMYM5, RGPD5, DUSP4, BAIAP2, NEMP1, HIF3A, SCARB1, EPHA4,
BAG3, C1orf159, BIRC3, ZBTB43, OR2N1P, KYNU, ZNF430, PLAUR, ZNF211, H2AC13, ME1, RND3, WDFY3, SUSD6, MX2, KHNYN, MAPKAPK5-AS1, NUP58, SERPINE2, CDK17, SLC9A1, PITPNA, N4BP2L2, GABPA, SERPINB8,
FAM53C, FTH1, ACTG1P4, SDC2, EGR2, HBP1, PNOC, TRPS1, DSE, IFIT1, SLC16A10, STX1A, ATP5F1C, CFLAR, ZNF134, SNIP1, PEX13, SYT11, GRM1, KDM6B, FYN, DOCK1, ZNF410, MAEA, SATB1,
H3-3B, RGPD4, FOSB, PTGS2, IRF9, TRIB3, RGPD3, MKRN1, HOMER1, ZNF35, AP1G1, H2AC12, ACACA, TAB2, PRB1, SOCS3, UBAP1, TRA2B, THUMPD2, ARHGAP26, UPP1, CXCL8, SMOX, IL1A, RGPD6,
TXNIP, MARS1, KRCC1, H2AC16, ZNF222, MALT1, GABARAPL3, TREM1, ELL2, PEA15, ID2, PTBP2, ASH1L, ATG101, FBXO28, PDGFA, NACA, BTG3, EFCAB14, BDNF, ID2B, H3-3A, NDEL1, NCOA3, PID1,
SLC26A2, TRAF6, ARK2N, ABCA1, H2AC15, ACVR2A, CCL3, DUSP2, HEY1, NFAT5, MTHFD2L, JAG1, DUSP10, HBEGF, CD83, OLR1, PCDH7, ATG2A, NUDT4, NR3C1, CDKN1A, QSER1, PER1, MCTP2, H2BC21,
NFYA, PPP2R2D, CCRL2, CD86, H3C3, RHOB, SEC14L1, TGIF1, CREBBP, IL24, PPP1R17, NR4A1, FCAR, IRF7, CXCL2, NAMPT, MIR4738, IL1R1, KLF10, CDK16, TNFRSF10B, LRRC8B, MVB12B, BCL6, SETX,
PPARG, CCL4, BMP6, SOX4, ATG13, IER3, SAR1A, ASB7, H3C4, NECAP1, YES1, PRDM10, NAB1, CYTIP, PLK3, ADARB1, LINC00273, SH3BP5, DCP1A, GOT1, FNDC3A, PTP4A1, ZFAND5, DNAJA4, ZNF230,
RIPK2, PPP2R5C, DDIT3, MEF2A, BRF2, C21orf91, PPIF, RGS16, CHMP1B, IL23A, MAMLD1, USP12, EGR1, EREG, TRIM25, JOSD1, JMJD1C, RC3H2, YRDC, RCAN1, SLC17A7, FILIP1L, PHLDA1, CGGBP1, TNFRSF12A,
GABARAPL1, ETS2, EGR3, LOC100506718, RGPD8, ITCH, BASP1, TIPARP, OASL, GAB2, SIPA1L1, AMY2B, PPP1R16B, RBM48, FPR1, VPS37B, CCL3L3, PRDM1, PDE4D, CRADD, ATP2B1, H2AC11, ZNF24, CSNK1G3, H2AC17,
AFTPH, RYBP, OR1A1, DNAJB5, TPM4, SKIL, PCNX1, NR4A3, BTG2, NR4A2, TRIB1, MAP1LC3B, DLX2, CLCN3, SH2B3, NRP1, KPNA4, PHLPP1, RSRC2, C11orf24, AP3S2, TWF1, PLD1, GMFB, CD44,
GRB10, CCNT1, ISG15, SSBP2, H3C7, MAD2L1BP, EPAS1, RAB20, TRAF1, JUN, FTH1P5, BCL3, RIT1, UBE2H, H3C1, ZNF408, MEF2C, NT5E, MITF, ICOSLG, THBS1, H3C6, ATF3, USP36, CCL3L1,
CXCL6, FOSL2, DUSP5, EIF5, SERPINB2, MCL1, JUND, BTG1, PRNP, TRIM38, GMEB1, TNFRSF21, PPP1R15A, CD14, TFPI2, MGAM, H2AC14, NAB2, GLS, ID3, RXRA, GBP2, ARID3B, DHX34, PPP3R1,
IFIT2, LAX1, CTDSP2, PI4K2A, RELB, DUSP1, INHBA, IL1B, ZMIZ1, ETF1, MIR22HG, AHR, SLC7A11, SLC23A2, ZNF350, REL, H3C8, RESF1, H3C10, ST3GAL5, HSPA5, CNTF, RRH, CAMTA2, NFKBIA,
NINJ1, MTF1, RAB8B, CSNK1D, PPARD, CLIC4, CCNL1, H2BC5, ALDH8A1, MAFB, ST20, BCL2A1, STK17B, SYTL2, CYTH1, ELF1, CD55, GABPB1, PPM1A, GEM, DUSP8, NUDT4B, H3C2, JARID2, DDX3X,
MAP4K3, SNX13, PDE1C

Down in MCF7 cells (1):
KRIT1

Up in MCF7 cells (1):
- RCC1 (regulator of chromosome condensation 1)

Down in PC3 cells (207):
SPDL1, TACC2, TTK, FBXO34, LARP7, MAT2A, PMP22, HSPA8, WDR44, SUOX, KIF18B, ARMC7, SS18L1, ZMIZ1, RBMS1, TAF4, CENPF, CHD8, ABCC5, SNORD14C, MKI67, PSRC1, VRK3, MOGS, KEAP1,
SLF2, IRS1, TTI2, TOPBP1, BTN3A2, IFIT1, NCOA3, ANKRD17, SS18L2, PEX11B, TUT4, KMT2A, CDC7, CKAP2, TNFRSF1A, SIX2, MEAK7, MRTFB, RBM4B, LRP8, TTC4, NDC80, METTL13, MED13, DFFB,
E2F8, TRIM33, NDE1, MPHOSPH8, ZFC3H1, BHLHE41, TRIM24, SAV1, TAF5, TBK1, HOXA9, METTL3, MAD1L1, HSPA1A, HJURP, HOXA10-HOXA9, HILPDA, NBPF1, KIF11, PLCL2, ATRN, ZFHX4, ZFP36L2, RBBP6, ZCCHC24,
MIR1257, NCOA2, SYNRG, SNORD14D, TCF4, MCM10, GEMIN2, ASPM, ANKZF1, KRIT1, NKTR, BAG3, CDS2, STIL, PEX14, KIF14, TBL1X, RUFY3, SENP6, GSE1, BPTF, SAXO6, TRAFD1, ZNF638, ZNF638-IT1, PIK3R4,
PLK4, SQLE, TRIB2, TLE1, BUB1, SOS2, ZMYND8, MBD4, CNOT2, KIF20A, KIF2A, ZNF248, MSH6, LUC7L3, BRD8, ASAP2, HOXC6, CENPA, MIR196B, DNA2, TROAP, DYRK2, KIF18A, GTSE1, LMNB1,
ZFYVE26, ZBED5, CDKN2C, TRIM27, PLEKHA5, CCNE2, STAG3L1, TANK, MAP4K3, CEP76, GRHL2, MROH7, MECOM, BLM, NREP, HSPA1B, KDM5B, SART3, WNT5A, APPBP2, SFSWAP, KDM4B, MED4, NACC2, DGCR2,
CCNA2, WAPL, TOP2A, CCNF, EXPH5, CDC25C, CDCA8, CCNB1, FZD2, HMGA2, KAT6B, LOC100272216, HOXA10, KPNA2, GPR87, PKN2, CEP350, POLD3, BTN3A3, SRGAP2, DAB2, ID1, AKAP1, PUDP, SPC25,
EFNA4, KIF15, INTS9, MROH7-TTC4, SEC14L1, IGF2BP3, CHAF1A, HOXA11, RAD54B, SLC35F6, SPDYE2, MID1, TBC1D31, PIAS1, FASTKD1, CENPC, AURKA, STARD13, BUB1B, KIFC1, HOXA5, PDS5B, GPSM2, NGDN, PPM1H,
MXD3, KIF2C, NET1, SRGAP2D, FAM13A, ZFP64

Up in PC3 cells (323):
ABL2, ACACA, ACKR3, ADM, AKAP12, AKIP1, AMOTL2, ANGPTL4, ANTXR1, AOC2, AP1G1, APOLD1, ARC, AREG, ARK2N, ARPP19, ATF3, BACH1, BCL2A1, BDNF, BHLHE40, BIRC3, BLZF1, BMP2, C1orf116,
C3orf52, CALD1, CAMSAP2, CCL20, CCN1, CCN2, CCNL1, CD55, CD83, CDC37L1, CDKN1A, CDKN2AIP, CEBPB, CHAC1, CHMP1B, CITED2, CLDN1, COX4I1, CREBZF, CSF2, CSNK1E, CSTF2T, CXCL1, CXCL2, CXCL3,
CXCL5, CXCL6, CXCL8, CYP1B1, DDIT4, DDX3X, DHRS2, DLC1, DLG1, DLX2, DUSP1, DUSP10, DUSP3, DUSP4, DUSP5, EDN1, EGFR, EGR1, EHD1, EIF3M, EIF4A1, ELK4, ELL2, ENC1, ESM1,
ETS2, FCMR, FJX1, FOS, FOSB, FOSL1, FOSL2, FOXD1, G0S2, GABPB1, GADD45A, GADD45B, GATA6, GEM, GOLGA4, GPRC5A, H1-0, H1-10, H2AC11, H2AC12, H2AC13, H2AC15, H2AC16, H2AC17, H2AC18,
H2AC19, H2AC25, H2AC4, H2AC7, H2AC8, H2BC10, H2BC21, H2BC4, H2BC6, H2BC7, H2BC8, H3C1, H3C10, H3C11, H3C12, H3C2, H3C3, H3C4, H3C6, H3C7, H3C8, H4C1, H4C11, H4C12, H4C13,
H4C14, H4C15, H4C16, H4C2, H4C3, H4C4, H4C5, H4C6, H4C8, H4C9, HAS2, HBEGF, HIVEP2, HMGCS1, HNRNPA1, ICAM1, ID3, IER2, IER3, IER5, IL11, IL1A, IL1B, IL1RN, IL23A,
IL24, IL32, IL33R, IL6, INHBA, IRF1, IRGQ, JAG1, JUN, JUNB, JUND, JUP, KDM6B, KLF10, KLF2, KLF4, KLF5, KLF6, KLF7, KLHL20, KLHL9, KRT16, KRT17, KRT34, KRT6B,
KRTAP2-3, KRTAP2-4, LAMB3, LAMC2, LIF, LIN7C, LINS1, LOC100129518, LOC100653049, LOC100996724, LOC100996761, LRIG2, MAFF, MARS1, MAST4, MCL1, MIR22, MIR22HG, MKRN1, MRTFA, MYC, MYNN, NAB1, NACA, NCALD,
NEDD4L, NEDD9, NFIL3, NFKB1, NFKBIA, NFKBIE, NLRP3, NR4A1, NRAS, NUAK2, NUP160, NUP58, NUP98, OGT, OVGP1, PCIF1, PDE4DIP, PDLIM5, PHLDA1, PIGL, PIP5K1A, PLAUR, PMAIP1, PPARD, PPFIA1,
PPIF, PPP1R15A, PPP3R1, PPP4R3B, PRMT2IP, PTBP2, PTGER4, PTGS2, PTX3, QKI, RACK1, RBM4, REL, RGS2, RHOB, RLF, RND1, RND3, RPL10, RPL37A, RRAD, SAMD4A, SAR1A, SAT1, SELPLG,
SERPINB2, SFT2D3, SGK1, SIK1, SKIL, SLC39A9, SLC3A2, SMOX, SNAI2, SNHG17, SNORA48, SNORA67, SNORA70, SNORD10, SNORD95, SNORD96A, SNRK, SOCS5, SOD2, SON, SOWAHC, SOX4, SPHK1, SPRY2, SPRY4,
SPSB1, SRSF7, STC1, STC2, STK17B, SURF1, SYBU, TBX3, TGFB2, THUMPD2, TIPARP, TM4SF1, TNC, TNFAIP3, TNFRSF10B, TPM4, TRAF1, TRAPPC10, TRIB1, TSC22D1, TTPAL, TUFT1, TXNIP, UPP1, VCPKMT,
VEGFA, WDR33, WTAP, YLPM1, YOD1, YRDC, ZBTB43, ZC3H12A, ZFP36, ZFP36L1, ZMYM5, ZNF134, ZNF14, ZNF202, ZNF26, ZNF324, ZNF408, ZNF419, ZNF473, ZNF551, ZNF7, ZNF764, ZNF8

Compound: 8-azaguanine
